CPC017 PHH 24H-cyclosporine-10.0
Homo sapiens, Enrichr library LINCS L1000 Chem Pert

Set type: genes differentially expressed after treatment with a drug or compound
Resource: https://clue.io/

Up-regulated or higher (52):
SOD2, NR0B1, NUMA1, EIF4E, DLEC1, CEP104, KDM4A, ITGB6, ELP3, CTTN, SPINK2, CEP290, PSMB10, ATP6V0C, POU4F3, NQO2, ITGB5, IFI44L, KIRREL1, IPO9, NOX4, TM4SF1, KRT16, ITGA2B, PPFIBP2,
MELK, DPT, CUL9, EDN1, CPOX, VCAM1, IL4R, PTMA, KCNJ12, C2CD2L, HOXB8, SLC29A1, PRDM2, PIGH, PLXDC1, GLUL, ATP2C1, PLXNA1, CETN1, HTR3A, PLSCR2, COCH, DERA, CCHCR1, ARHGEF10,
ABHD5, CPNE6

Down-regulated or lower (103):
PIN1 ALDH7A1 DHDDS ANKRD12 EWSR1 DNAJC4 PHKB EVA1B METTL4 B3GALT1 MBNL2 ANGPT2 POP4 C6orf62 CD81 PLS1 FGA SIRT5 SOCS2 ACSL1 DCK BNC2 CDK1 PIK3C2B DAP
CALM3 MISP PLSCR1 KPNA3 PSMD2 LINC01565 LDLR SKIC8 APOC4 CLN3 ATP7A EIF2B2 EFNA4 PVRIG KIF17 KAZN BNIP3L FTSJ1 ALDH9A1 PLA2G4A CRB1 DHRS2 ACTC1 KCND3 CACYBP
CEP97 FCAR P4HA2 IQGAP1 DNASE2 AKAP9 MINDY1 ACTG1 ARTN ZDHHC6 CLEC1B ATN1 EP300 LOC100170939 SYNGR3 NAXD APBB2 C2orf68 KDR RRN3 APOE COL8A1 CEP135 RPAP1 MLLT11
CD47 ACRV1 TMCO1 DOCK2 NOC2L SGCB ATP5PD EHMT1 CCL5 CASKIN2 ERGIC3 HADHB TMEM74B TBP USP14 C1GALT1 TARBP1 FLAD1 PDPK1 SPAG1 FAM120A GYS1 ALDOA DNAJC13 COL6A1
AP1S2 IGF2BP2 RAI14
